Set: EMX2_Deficiency_GDS3173_607_mouse_Embryonic urogenital epithelium - day 10.5
Species: Mus musculus (genes given as human orthologs)
Database: Harmonizome dataset GEO Signatures of Differentially Expressed Genes for Gene Perturbations
Study: GDS3173
Link: http://www.ncbi.nlm.nih.gov/geo/query/acc.cgi?acc=GDS3173
Set type: gene perturbation
Association: gene-gene associations by differential expression of gene A following perturbation of gene B
Measurement: gene expression by microarray

Increased expression (251):
SERPINA5 SACM1L CNOT4 BTN1A1 KCNA3 RPS28 RAP1B PHLPP1 NHLH2 SMS METTL1 SLC17A6 TMCO6 MYO16 ACTG1 KMT5B ALPK2 TMEM70 ASCL1 SYCP2 PLOD3 AHI1 PDCD2L DHDDS DPH5
GMEB1 OVOL2 IL18 CDK13 TRIM54 APOBEC1 MYEF2 PUF60 RAD51D ONECUT2 MIDEAS SOCS5 PCDHB5 RNF115 ZNF519 TMEM130 MRE11 ALKBH8 TMOD1 LZIC PIAS4 TBC1D9B LRRC14 CXCL6 RFX8
PLK4 RSF1 YEATS4 PFAS ANKRD9 CPEB1 PLPP4 ZFP82 COLEC11 TSLP KCNC2 AIM2 RP1L1 SELPLG ZNF473 GDF10 PTBP1 COL25A1 EGFL6 EBF2 DNASE1L3 TESMIN TUBA1A DBX1 DGAT1
TINAG RNF133 FSIP1 SLC8A3 ZNF438 CLCNKB GPR34 SLITRK6 NENF MGAT2 STAT1 UCHL1 OR52A1 GRAP CHORDC1 SMURF1 DTNBP1 CHRNA1 CRH UCKL1 KRT80 CDH20 SPACA4 GDI1 KRTDAP
EIF3F MMP12 GCNT1 ADPRM PTH TRIM5 ACAA1 S100A5 MKNK2 LHX8 ELP4 PPT2 BEST2 SNCAIP OFD1 ARSJ MAEA CDK7 ZIC2 EID1 ITIH3 CACUL1 RBBP8 EIF3G B3GAT2
VGLL3 AAR2 CAV1 PATJ SERINC2 RPS23 CCDC70 VTI1B C1QC CCKAR SDC1 CHSY3 CSNK1G3 IGF2R LHX9 CTBP1 FUT9 HSPA12A RTN1 SLC25A47 NANP LMNA PTCHD4 SAXO1 PROCR
PYGL SCRT1 ADPGK ASIC1 ERICH6 SRSF10 ZC3H8 GPM6A INPP5E FAM50B KIAA0586 CGGBP1 PRKG1 TECRL PNMA1 RTL8C CA7 DDX6 PRG3 S100A4 OR2C1 LPAR3 A4GALT ACACB ANKRD45
RHOV ZNF326 GABRG1 ATP1B4 ENPP1 RAB20 RTCA NRL GTPBP3 CPPED1 RPL21 AKR1E2 GPNMB MARS1 LRRC63 PTGES3L SLC6A8 FBXL8 ALOX15B RAB44 MPST IZUMO1 GBX2 FAM168A NAALADL1
GZMH CNTN5 PIGB PTH2R MLIP P2RY10 FOXK1 KCNE2 EMP2 SEC16B ANXA10 SIX6 PAX3 RASEF FOXC1 ZIC1 GLIPR1 DRC12 MRGPRG ETF1 ZFP57 SDR42E1 ATP2C2 S1PR5 TGIF1
RIC3 PCDH7 GPR150 CYP2F1 FBLN2 ARHGEF11 WDR64 SMPD1 SZRD1 TWIST1 PIWIL1 BTK NDUFA10 VAMP7 C1orf53 CLHC1 PPIA GRP KRT86 TBX18 SERPINE1 KRT76 WNT16 AGGF1 CYB561A3
DNAAF11

Decreased expression (222):
AARSD1, ACSM5, ADRB2, ADTRP, AKNAD1, ALX3, ANAPC11, ANKRD2, ARCN1, ATM, ATP8B1, B3GALT5, BCL7B, BHMT, BMP8A, BRAF, BRK1, C8A, C8B, CACNA1A, CBLN1, CBLN4, CCDC125, CCDC160, CD2AP,
CD8B, CD96, CDC25B, CDH16, CDH17, CDHR1, CDKN2B, CDX4, CEBPB, CGA, CKAP2L, CLDN8, CLTRN, CMBL, CNN1, CNR2, CNTNAP1, COX6A1, CPA6, CSRP2, CXCL17, CYP26A1, DCT, DDX3Y, DIDO1,
DMRT1, DNAJC21, DPP10, DYNLT3, EDN1, EMP1, ENPEP, FAM81A, FAU, FBXL7, FNDC9, FOS, FOXJ1, GALNTL6, GIPC3, GPA33, GPAT3, GRIK5, GSTA3, HCAR1, HPGD, HSP90B1, HSPB6, IGFBP1, IL11,
IMMP2L, INA, INHBB, IRF1, IRF2BP1, ITGA8, JPT1, KCNH5, KIF2B, KIF9, KLHL25, KRT16, KXD1, LDHA, LOC101928761, LPXN, LRFN2, LRRC66, MAL, MBD3L1, MED22, MEIG1, MEP1B, MORN5, MPHOSPH10,
MRPL20, MRPL43, MRPS28, MRPS6, MS4A13, MTF2, MYBPC1, MYCBPAP, MYH7B, MYO3A, NDUFS4, NDUFS8, NKAIN4, NR0B1, NSUN5, NUBP1, NUDCD1, NUP210, NUP62, OBP2B, OPLAH, OR51E1, OSBPL2, P2RX5, PAM,
PAPSS1, PAX5, PAX8, PCCB, PDE6B, PGK2, PHACTR4, PHPT1, PITPNB, PKHD1, PKN2, PNLIPRP1, POMGNT1, PPP1R35, PPP2R2A, PRKCA, PRPF8, PRR23A, PTAFR, PUDP, PXDN, PYGB, RAP2A, RARS1, RASL10A,
RASSF9, RHBDL3, RIIAD1, RLN1, RNFT1, RNPC3, RPS19BP1, RSPO2, S100A14, SALL2, SCNM1, SCNN1G, SELE, SENP1, SENP3, SEPTIN4, SERBP1, SEZ6L2, SHC3, SHISA9, SLC39A13, SLC41A2, SLIT1, SNX5, SPATA21,
SPINK4, SSTR1, STAT4, STIM1, STX17, STYK1, SUGP1, TAFA1, TBX2, TIAL1, TIFA, TIMM17A, TMED6, TMEM114, TMEM178A, TMEM232, TMPRSS13, TPH2, TRAFD1, TRHDE, TRMT61A, TTC23L, TTC29, TXNDC2, TXNDC9,
UBA6, UBR4, UCN, UNCX, USP48, VAX1, VLDLR, VPS16, VPS33A, WDFY3, WDR37, WNT6, WWP2, YPEL1, ZC3H10, ZDHHC6, ZFP37, ZMYND12, ZNF398, ZNG1A, ZRANB1, ZSWIM2
